Adenosine_NCI-H2030
Homo sapiens, Harmonizome dataset Tahoe Therapeutics Tahoe 100M Perturbation Atlas

Adenosine perturbation in NCI-H2030 cell line (Tahoe Therapeutics)

Set type: drug perturbation
Association: gene-drug perturbation associations by differential expression of gene following drug perturbation
Measurement: gene expression by RNA-seq

Increased expression (100):
- AKAP12 (A-kinase anchoring protein 12)
- FTH1 (ferritin heavy chain 1)
- GRAMD1B (GRAM domain containing 1B)
- IGF2 (insulin like growth factor 2)
- MT2A (metallothionein 2A)
- EEF2 (eukaryotic translation elongation factor 2)
- EEF1A1 (eukaryotic translation elongation factor 1 alpha 1)
- IGFBP3 (insulin like growth factor binding protein 3)
- FLNB (filamin B)
- ERO1A (endoplasmic reticulum oxidoreductase 1 alpha)
- DYNC1H1 (dynein cytoplasmic 1 heavy chain 1)
- LDHA (lactate dehydrogenase A)
- IL6 (interleukin 6)
- THSD4 (thrombospondin type 1 domain containing 4)
- ITGA2 (integrin subunit alpha 2)
- FOS (Fos proto-oncogene, AP-1 transcription factor subunit)
- HSPA8 (heat shock protein family A (Hsp70) member 8)
- MACF1 (microtubule actin crosslinking factor 1)
- PITPNC1 (phosphatidylinositol transfer protein cytoplasmic 1)
- MYH9 (myosin heavy chain 9)
- DOCK4 (dedicator of cytokinesis 4)
- VEGFA (vascular endothelial growth factor A)
- EGFR (epidermal growth factor receptor)
- CYP24A1 (cytochrome P450 family 24 subfamily A member 1)
- BNIP3L (BCL2 interacting protein 3 like)
- SAMD4A (sterile alpha motif domain containing 4A)
- MATR3 (matrin 3)
- CMIP (c-Maf inducing protein)
- PFKP (phosphofructokinase, platelet)
- ANGPTL4 (angiopoietin like 4)
- GPRC5A (G protein-coupled receptor class C group 5 member A)
- SPTBN1 (spectrin beta, non-erythrocytic 1)
- ITGB5 (integrin subunit beta 5)
- HLA-A (major histocompatibility complex, class I, A)
- FGA (fibrinogen alpha chain)
- ITGB1 (integrin subunit beta 1)
- APP (amyloid beta precursor protein)
- SF3B1 (splicing factor 3b subunit 1)
- BCAR3 (BCAR3 adaptor protein, NSP family member)
- RPS3 (ribosomal protein S3)
- TCIM (transcriptional and immune response regulator)
- APLP2 (amyloid beta precursor like protein 2)
- BASP1 (brain abundant membrane attached signal protein 1)
- HLA-B (major histocompatibility complex, class I, B)
- P4HA1 (prolyl 4-hydroxylase subunit alpha 1)
- PDE4D (phosphodiesterase 4D)
- CITED2 (Cbp/p300 interacting transactivator with ED-rich tail 2)
- ANXA1 (annexin A1)
- LAMB1 (laminin subunit beta 1)
- TIMP1 (TIMP metallopeptidase inhibitor 1)
- SVIL (supervillin)
- LAMC2 (laminin subunit gamma 2)
- SFTPA2 (surfactant protein A2)
- PRRC2C (proline rich coiled-coil 2C)
- PRRC2A (proline rich coiled-coil 2A)
- STC1 (stanniocalcin 1)
- SHANK2 (SH3 and multiple ankyrin repeat domains 2)
- PLEC (plectin)
- RPL3 (ribosomal protein L3)
- AHNAK2 (AHNAK nucleoprotein 2)
- NPC1 (NPC intracellular cholesterol transporter 1)
- HNRNPA1 (heterogeneous nuclear ribonucleoprotein A1)
- ASAP2 (ArfGAP with SH3 domain, ankyrin repeat and PH domain 2)
- KLF7 (KLF transcription factor 7)
- EIF3A (eukaryotic translation initiation factor 3 subunit A)
- MSN (moesin)
- ATP1A4 (ATPase Na+/K+ transporting subunit alpha 4)
- RPS18 (ribosomal protein S18)
- GALNT2 (polypeptide N-acetylgalactosaminyltransferase 2)
- OPTN (optineurin)
- EIF4B (eukaryotic translation initiation factor 4B)
- ATP11A (ATPase phospholipid transporting 11A)
- PPP1R15A (protein phosphatase 1 regulatory subunit 15A)
- BNIP3 (BCL2 interacting protein 3)
- ATXN1 (ataxin 1)
- EIF4H (eukaryotic translation initiation factor 4H)
- PTPRF (protein tyrosine phosphatase receptor type F)
- SRRM2 (serine/arginine repetitive matrix 2)
- TMEM14C (transmembrane protein 14C)
- LAMC1 (laminin subunit gamma 1)
- PDIA6 (protein disulfide isomerase family A member 6)
- SLC6A6 (solute carrier family 6 member 6)
- TXNRD1 (thioredoxin reductase 1)
- DNMBP (dynamin binding protein)
- ARHGDIA (Rho GDP dissociation inhibitor alpha)
- CLU (clusterin)
- DPYSL2 (dihydropyrimidinase like 2)
- P4HB (prolyl 4-hydroxylase subunit beta)
- PTPRM (protein tyrosine phosphatase receptor type M)
- ZFHX3 (zinc finger homeobox 3)
- CTIF (cap binding complex dependent translation initiation factor)
- CD44 (CD44 molecule (IN blood group))
- FOSB (FosB proto-oncogene, AP-1 transcription factor subunit)
- HSP90AB1 (heat shock protein 90 alpha family class B member 1)
- UAP1 (UDP-N-acetylglucosamine pyrophosphorylase 1)
- PRPF8 (pre-mRNA processing factor 8)
- FAT1 (FAT atypical cadherin 1)
- BDP1 (BDP1 general transcription factor IIIB subunit)
- PHF21A (PHD finger protein 21A)
- KLF6 (KLF transcription factor 6)

Decreased expression (100):
GAPDH, VIM, ROBO2, TFPI2, PTMA, POTEF, RPL19, IER3, MKLN1, RPS25, HSPA5, ZFAND3, NPM1, DENND4A, RPL35A, TPT1, EIF1, FTL, RPS4Y1, HNRNPA2B1, S100A6, ASH1L, RAB1A, NQO1, RPS24,
ZNF207, PABPC1, TRA2A, CYP1B1, S100A10, RHEB, EIF3H, KHDC4, PTK2, SMAD2, RPS23, GNAS, USP3, RBM39, USP34, RPS16, AP2B1, PSMD14, ARIH1, ZSWIM6, FBXO11, LRPPRC, GNB1, ATP5F1B, TFG,
NAP1L1, RPL7, TPM4, RPS2, MYL12B, VCL, RPS8, NOP58, MAP1LC3B, RPLP1, YWHAB, SPAG9, MIS18BP1, HMGA1, MORF4L2, CANX, PDLIM5, WDR43, AHNAK, GOLT1B, ASPH, RHOA, PKM, PCBP2, CYRIB,
RPL37, ARPC2, PARD3, ACTG1, MAP4K5, CNOT1, LANCL1, EGR1, TOP2A, NFAT5, LOC102724023, COTL1, HSP90B1, HNRNPC, RPL5, NABP1, VDAC1, LAPTM4A, DSCAM, VAPA, RPS27A, CCNL1, HERC4, PAPOLA, SETD5
